CRCGN015_MCF10A_48H:D03
Homo sapiens, Harmonizome dataset Carcinogenome Chemical Perturbation Carcinogenicity Signatures

serotonin 11.11 um perturbation at 48 h in MCF10A (Carcinogenome)

Set type: small molecule perturbation
Association: gene-small molecule perturbation associations by differential expression of gene following small molecule perturbation
Measurement: gene expression by L1000 assay

Increased expression (10):
FPGS, TIAM1, GATA2, NOSIP, SIRT3, RIC8A, PSMD13, RPP40, EPN2, ELAC2

Decreased expression (8):
TNIP1, FBXO21, NUSAP1, PLS1, KRT14, CIAPIN1, ZMIZ1, CILP
